Tranilast_HS-578T
Homo sapiens, Harmonizome dataset Tahoe Therapeutics Tahoe 100M Perturbation Atlas

Tranilast perturbation in HS-578T cell line (Tahoe Therapeutics)

Set type: drug perturbation
Association: gene-drug perturbation associations by differential expression of gene following drug perturbation
Measurement: gene expression by RNA-seq

Increased expression (100):
- EXT1 (exostosin glycosyltransferase 1)
- COL6A3 (collagen type VI alpha 3 chain)
- CDH13 (cadherin 13)
- COL1A1 (collagen type I alpha 1 chain)
- FNDC3B (fibronectin type III domain containing 3B)
- IGFBP3 (insulin like growth factor binding protein 3)
- KCNMA1 (potassium calcium-activated channel subfamily M alpha 1)
- NKAIN3 (sodium/potassium transporting ATPase interacting 3)
- COL5A1 (collagen type V alpha 1 chain)
- PSD3 (pleckstrin and Sec7 domain containing 3)
- MYH9 (myosin heavy chain 9)
- GLIS3 (GLIS family zinc finger 3)
- FBN1 (fibrillin 1)
- JARID2 (jumonji and AT-rich interaction domain containing 2)
- DPYD (dihydropyrimidine dehydrogenase)
- CADM1 (cell adhesion molecule 1)
- GBE1 (1,4-alpha-glucan branching enzyme 1)
- PDE4D (phosphodiesterase 4D)
- TRPS1 (transcriptional repressor GATA binding 1)
- ADAMTS6 (ADAM metallopeptidase with thrombospondin type 1 motif 6)
- SMYD3 (SET and MYND domain containing 3)
- SEMA5A (semaphorin 5A)
- GOLGB1 (golgin B1)
- NAV1 (neuron navigator 1)
- CALD1 (caldesmon 1)
- MAML2 (mastermind like transcriptional coactivator 2)
- DST (dystonin)
- VCL (vinculin)
- MACF1 (microtubule actin crosslinking factor 1)
- PDE10A (phosphodiesterase 10A)
- ZBTB20 (zinc finger and BTB domain containing 20)
- PRELID2 (PRELI domain containing 2)
- ATXN1 (ataxin 1)
- LTBP1 (latent transforming growth factor beta binding protein 1)
- LPP (LIM domain containing preferred translocation partner in lipoma)
- RABGEF1 (RAB guanine nucleotide exchange factor 1)
- RBMS3 (RNA binding motif single stranded interacting protein 3)
- ZSWIM6 (zinc finger SWIM-type containing 6)
- CMIP (c-Maf inducing protein)
- PTPRG (protein tyrosine phosphatase receptor type G)
- NALF1 (NALCN channel auxiliary factor 1)
- MICAL2 (microtubule associated monooxygenase, calponin and LIM domain containing 2)
- FNIP1 (folliculin interacting protein 1)
- ANKRD28 (ankyrin repeat domain 28)
- VMP1 (vacuole membrane protein 1)
- HM13 (histocompatibility minor 13)
- DOCK5 (dedicator of cytokinesis 5)
- PDLIM5 (PDZ and LIM domain 5)
- PDIA5 (protein disulfide isomerase family A member 5)
- HMGA2 (high mobility group AT-hook 2)
- TTC3 (tetratricopeptide repeat domain 3)
- IARS1 (isoleucyl-tRNA synthetase 1)
- ASAP1 (ArfGAP with SH3 domain, ankyrin repeat and PH domain 1)
- ITPR1 (inositol 1,4,5-trisphosphate receptor type 1)
- GFPT1 (glutamine--fructose-6-phosphate transaminase 1)
- AGO3 (argonaute RISC catalytic component 3)
- RUNX1 (RUNX family transcription factor 1)
- LHFPL2 (LHFPL tetraspan subfamily member 2)
- SLC24A3 (solute carrier family 24 member 3)
- MAGI2 (membrane associated guanylate kinase, WW and PDZ domain containing 2)
- KDM4C (lysine demethylase 4C)
- ENO2 (enolase 2)
- ZNF644 (zinc finger protein 644)
- SUPT3H (SPT3 homolog, SAGA and STAGA complex component)
- AGAP1 (ArfGAP with GTPase domain, ankyrin repeat and PH domain 1)
- HIVEP2 (HIVEP zinc finger 2)
- CUX1 (cut like homeobox 1)
- COL7A1 (collagen type VII alpha 1 chain)
- NAV2 (neuron navigator 2)
- ST3GAL1 (ST3 beta-galactoside alpha-2,3-sialyltransferase 1)
- FAT1 (FAT atypical cadherin 1)
- PICALM (phosphatidylinositol binding clathrin assembly protein)
- CPQ (carboxypeptidase Q)
- TBC1D22A (TBC1 domain family member 22A)
- SAMD4A (sterile alpha motif domain containing 4A)
- IMMP2L (inner mitochondrial membrane peptidase subunit 2)
- BBS9 (Bardet-Biedl syndrome 9)
- ADAM12 (ADAM metallopeptidase domain 12)
- FRMD4A (FERM domain containing 4A)
- CTNND1 (catenin delta 1)
- CDK13 (cyclin dependent kinase 13)
- ASPH (aspartate beta-hydroxylase)
- ANKRD17 (ankyrin repeat domain 17)
- DGKI (diacylglycerol kinase iota)
- VPS13B (vacuolar protein sorting 13 homolog B)
- UBE2E2 (ubiquitin conjugating enzyme E2 E2)
- PGM3 (phosphoglucomutase 3)
- TRIO (trio Rho guanine nucleotide exchange factor)
- PLEC (plectin)
- HIPK2 (homeodomain interacting protein kinase 2)
- EGFR (epidermal growth factor receptor)
- UBR4 (ubiquitin protein ligase E3 component n-recognin 4)
- PPP3CC (protein phosphatase 3 catalytic subunit gamma)
- FMNL2 (formin like 2)
- LRCH3 (leucine rich repeats and calponin homology domain containing 3)
- EBF1 (EBF transcription factor 1)
- PPP1R15A (protein phosphatase 1 regulatory subunit 15A)
- KAT6B (lysine acetyltransferase 6B)
- TTC28 (tetratricopeptide repeat domain 28)
- SND1 (staphylococcal nuclease and tudor domain containing 1)

Decreased expression (100):
FN1 MT2A GAPDH VIM PABPC1 SERPINE1 HSPA5 SPARC HSP90B1 CXCL8 NDRG1 MT1X CD44 MARCKS LDHA B2M HSP90AB1 TMSB10 LGALS1 ITGB1 PTMA STC1 HSP90AA1 YBX1 CALM1
PFN1 RPS6 CALR PKM TFPI NAMPT EIF1 HMGA1 ARRDC3 SEPTIN7 LMAN1 ANXA2 RPL8 ZNF292 IFI6 NUCKS1 RPLP0 KMT2E CSF1 USP3 ERO1A RPL19 TM4SF1 DSTN AXL
FTH1 TMSB4X S100A10 CAV1 MAP1B RPS8 RPL18 WASF2 CYB5R3 TOP2A UBA6 CDH2 TAGLN2 EIF2AK2 ITGA5 RPL12 FOSL1 P4HA1 TIMP3 TAX1BP1 RPS19 LOC112694756 KLF6 DLG1 ICAM1
TPI1 SPAG9 RASA2 SRGN GNAS PARP14 EIF4A1 SQLE RBPJ TIMP1 HSPD1 TRAM1 PDIA3 IGFBP7 PLAUR NPEPPS COL1A2 GRID1 LY6E YWHAZ ECE1 PSMA7 PTN ATL1 SH3BGRL3
